Gene set: estrogen_mouse_aorta_GDS3064_ligand:25
Species: Mus musculus
Database: Enrichr library Ligand Perturbations from GEO
Study: GDS3064
Set type: genes differentially expressed after treatment with a ligand
Resource: http://www.ncbi.nlm.nih.gov/geo/

Up-regulated or higher (289):
Fam220a, 2500002B13Rik, Kcns3, A430081F14RIK, Gpx3, Fgg, Mug1, Ly96, Ccndbp1, Dcaf12, Mup10, Igfbp6, Isg20, Apoc3, Rsad2, Vwf, Alas2, Tiparp, Clec14a, Myrip, Tent5c, Apol11b, Cyp1b1, Elovl2, Pdpn,
Cd34, Slc25a47, AI429363, Maff, LOC100048884, Fibin, Vstm2b, Trabd2b, AI314604, Snca, Mug3-ps, Ssr3, Cldn5, G6pdx, Fgf7, Htra3, Ccl8, Fech, Tmt1a3, Rasa3, Fbxw17, Hoxb6, Frzb, Dll1, Ces1c,
Mmrn2, Bhlhe40, Spta1, She, Sema3g, Ambp, Ifi205, Ttr, Heph, Fxyd6, Ahsp, Bpgm, Nr1d1, Sox18, Cfd, Ogn, Gja4, Hamp, Ar, Htra4, Lgals3bp, 2210016H18Rik, Vezf1, Ly6c1, Lgals3,
Tmt1a2, Flrt2, Cd24a, Pla1a, Hspa4, Ntn4, Gm3579, Tnfsf13, Ghr, Zmiz1, Fzd8, Cygb, Ndrg1, Casp1, Alb, LOC100503186, Pah, Aldh1a2, Actg2, Ndnf, Plod2, Calml4, Mup7, Gypa, Apod,
AI607873, Hpx, Nrip1, Tnmd, Ppp1r15a, Nox4, Foxc2, Grem2, Icam1, GM19586, Pik3r3, Plvap, Il17ra, Isg15, Mgl2, Hsd11b1, Aadac, Spns2, Emilin2, Clec10a, Bmp8b, Cdr2, Gria1, Ccl6, Ankrd46,
Gclc, Stat5a, Aff3, Serpina3n, Lrch1, Myc, Slc7a5, Errfi1, Srgn, Ube2o, Cps1, Gm10401, Trim10, Tes, Socs2, Triobp, Rdh7, Mmd2, Kcnab1, Rmnd5b, Fabp1, Cyp3a25, Mt2, Lmo2, Galnt15,
Lbp, Apoa1, Myl7, Omd, Sparcl1, B3galt2, Scin, Arg1, Adh7, Cyp2c68, Cntln, Mical2, Npr2, Il4ra, Ube2l6, Ugt2b36, Pzp2, Itih2, C3, Isyna1, Ube2c, Gc, Bmx, Spp1, Fgb,
Mettl24, Cyp2b10, Prg4, Bhmt, Irag1, Tmem51, Apoa2, 9130009I01Rik, Hp, Zfp97, Crispld2, Serpina1c, Atosa, Fgd5, Irf4, Mirlet7b, Sfrp4, Gadd45a, Lgi2, Ass1, Spon1, Gda, Ces2b, Sema3d, Ehd4,
Irs1, Camk2b, Il33, Ypel5, Akr1c6, Aldh1a1, Upb1, Calhm5, Serpinc1, Vldlr, S100a8, Ugt2b5, Cyp3a11, Lyve1, Ly6a, Zfp52, Thbs1, Cyp3a41b, Slc25a37, Pak3, Ctsh, Lrg1, C4b, Stard13, Hpse,
Slco2a1, Eva1a, Hrct1, Aldob, Tfdp2, Ccn5, Mkrn1, Mmp3, Ca2, Ugt1a10, Akr1c14, Bcan, Tmem45b, Dhcr7, Fga, Irf7, Dhx35, Anpep, Foxc1, Cyp2a5, Itih4, Akr1cl, Bst2, Cyp4v3, Tmt1a,
Bnip3l, 5530402H23Rik, Smoc1, F2, Adh1, 5730480H06Rik, Inmt, Ramp2, Nxnl2, Nnat, Taf1b, Pik3ip1, Myo1h, Serpina3k, Slfnlnc, Itpr3, Hyal1, Retnla, Pcp4l1, Ano4, Ahsg, Zfp53, 9130221J17Rik, Stc1, Fam107a,
Pecam1, Klk10, Ccdc3, P3h2, Eefsec, Cilp, Fam177a, Fbxl4, Dapk2, Aspn, Slc4a1, Polg2, Ctla2b, Ear12

Down-regulated or lower (310):
Lamc3, Ecrg4, Tcim, 4633401B06Rik, 6720422M22Rik, Acaa2, Acads, Aco2, Acot1, Acot13, Acta1, Actn2, Adamts9, Adamtsl4, Adcy3, Adprhl1, Ahsa2, AI317395, AI504432, AI844685, Akap1, Akap12, Alyref2, Amacr, Angptl7,
Ankrd1, Apba3, Apln, Aplnr, Apoc1, Aqp1, Aqp7, Arf5, Asb11, Asb5, Atf3, Atp5f1d, B130021B11Rik, Basp1, BB165335, Bckdhb, Bcl11b, Bex1, Bmp6, C1qtnf3, C1qtnf9, C230085N15Rik, Paqr9, C77673, Ca4,
Casq1, Casq2, Ccl19, Ccn4, Ccng2, Cd274, Cd3d, Cd3g, Cd52, Cd8b1, Cd99, Cdh2, Cebpb, Ces1d, Ces1f, Chkb, Chst1, Cidea, Cidec, Cish, Ckmt2, Clstn3, Cmbl, Col14a1, Col18a1,
Col1a1, Col27a1, Col3a1, Col4a6, Colec11, Corin, Cox6a2, Cox7a1, Cox8b, Coxfa4, Cpn2, Cpt1b, Cpz, Cry1, Cyp2e1, Dagla, Dbt, Ddt, Decr2, Dgat2, Dhrs7c, Dnajb1, Dnajc15, Dntt, Dusp6,
Dync1li1, Eci1, Egln3, Eln, Emb, Emcn, Endou, Epyc, Ereg, Ezh2, Fabp3, Fam20a, Fam43a, Fat4, Fbln1, Fbp2, Ffar4, Fgfr2, Fhod3, Fmod, Fxyd3, G0s2, Gbe1, Gbp8, Gdf10,
Gm14290, Gm19966, Gm2223, Gm2897, Gm3373, Gm3893, Gmpr, Got1, Gpc3, Gpihbp1, Gramd1a, Gsta4, Gxylt2, Gk, H2-Eb1, Hemk1, H2ac23, Hmgb3, Hnrnph2, Hopx, Hrc, Hsd17b4, Hspa1a, Hspa1b, Hspa4l,
Hspa8, Hsph1, Hypk, Id1, Id2, Id3, Id4, Ifi27l2a, Ifngr1, Igf1, Igfbp3, Igfbp5, Igsf21, Immp2l, Insig1, Irs3, Itgb1bp2, Itih5, Itm2a, Ivns1abp, Kank4, Kcna5, Kcnc4, Kctd15, Kdr,
Klhl41, Klhl42, Kyat3, Lamb1, Lancl3, Lat, Lck, Lmod2, LOC100045796, LOC381765, LOC665506, Lpl, Lratd1, Lrrn4, Lsm5, Ltbp2, Macrod1, Matn2, Mcrip2, Meox2, Mfap4, Mfap5, Mib2, Mims1,
Mki67, Mme, Mmp2, Mrpl12, Mtfp1, Myb, Mybpc3, Myl1, Myl2, Myl3, Mylk3, Myom2, Naga, Ndufa10, Negr1, Nfil3, Ngp, Noct, Npas4, Nppb, Obscn, P2rx5, P2ry10, P4ha1, P4ha2,
Paqr6, Parm1, Pdgfrl, Pet100, Pfkfb1, Pfn1, Pgam2, Pkdcc, Pkn1, Plbd1, Plet1os, Pm20d1, Pm20d2, Ppa1, Ppara, Pparg, Ppargc1a, Ppif, Ppp1r14c, Ppp1r1a, Ppp1r3b, Ppp1r3c, Prelid3b, Prkar2b, Ptgds,
Qpct, Rad1, Rag1, Rbp7, Retn, Rgs4, Rgs5, Rmdn3, Rnf152, Robo4, Rpl3l, Rrad, Rrm2, Sdc4, Septin9, Serpine1, Serpinh1, Sertad4, Sfrp2, Sh2b2, Sh2d1a, Slc12a2, Slc22a3, Slc25a20, Slc27a2,
Slc28a2, Slc2a4, Slc36a2, Slc40a1, Slc6a7, Sorcs2, Sost, Srl, Stmn1, Syt11, Tbc1d10c, Tceal3, Tcf7, Tgtp1, Thumpd1, Tmem120a, Tmem132a, Tmem182, Tmem35a, Tmem79, Tmem80, Tppp, Trav9d-3, Trim63, Tuba8,
Tubb2b, Uchl1, Upk3b, Uqcr11, Wif1, Yars2, Zbed4, Zdhhc23, Zfp58, Zfp868, Zfp9
